Organism: Homo sapiens
Source: Harmonizome dataset LINCS L1000 CMAP Chemical Perturbation Consensus Signatures
Set type: small molecule perturbation
Association: gene-small molecule associations by differential expression of gene following small molecule perturbation
Measurement: gene expression by L1000 assay

Increased expression (216):
HK1, LYPLA2, SCAMP3, IGF2R, TNPO3, PRAF2, TRAF3IP2, KIF3B, LRP4, WWP2, EIF3B, LRP1, BMS1, DHTKD1, TMEM109, EDC4, LASP1, ESYT1, COBL, FBXW4, CHAD, USP11, ACTN4, MAD1L1, ALOX15,
GPKOW, ABL1, PGAP3, SLC25A1, DNMBP, YLPM1, NMT1, CUL7, LTBP4, CROCC, AP2A2, GTF3C1, CTSL, YKT6, ZBTB24, CTSA, ARHGEF2, ACTR1A, PYGL, RABEP2, ACACA, MGRN1, FGFR3, DHX30, G6PD,
ECHDC3, TOMM34, CHD4, CHMP7, UBAP2L, MAEA, HMCES, ABCC2, RNF216, XPO6, PTBP1, GCN1, RING1, INTS9, NFATC1, GBF1, PHC2, FLOT2, AKT1, SLC75A1, CYB5R3, LARP4B, STARD3, GPN2, TGM2,
SMURF1, TMBIM6, FOSL1, EPHX1, CLSTN1, CTC1, PPIL2, ZZEF1, DDX27, FRAT1, KLC1, ATP9B, CHD8, SOX13, SSH1, GNG11, EPHA2, CSTPP1, ARFGAP2, LDLRAP1, RCC1L, ADAMTSL4, CORO1B, SART1, HNRNPM,
YIPF3, ERBB2, TRAM2, IGFBP6, USB1, MAST4, NUDC, KRT18, CSNK1E, LIMCH1, NECTIN2, TXNRD2, TWNK, GPRC5B, COL6A2, WDR46, TNIP2, NUMA1, TSKU, PLXND1, NFIC, PACSIN3, GALE, CCND3, PTPN18,
MED15, TXLNA, ABHD2, JADE1, STAT6, HEY2, SDC4, SKIC2, SIK3, PDPK1, PDCD11, FTSJ3, ZNF609, NKIRAS2, SAFB, SLCO2A1, CEP250, SMARCD1, PFKP, RPA1, CAPNS1, ATP13A1, MAST2, RHOT2, ARAF,
PXN, RANBP3, BTRC, PITPNA, ETV5, SUSD5, TYR, TTI1, COL9A3, ADAMTS9, COX15, SMUG1, DNMT1, DPT, EP300, TNS3, ANXA11, CELF1, BCL2L13, NME3, ENAH, RHBDF1, TNK1, ABCC10, ZNF282,
MMS19, B3GALT4, HOMER2, ADCY1, C11orf68, SLC35A2, FXYD5, NAA60, SPTLC2, FAM193A, GOLGA3, RTL8A, PRKD2, AGPAT1, ITPR3, ANKRD11, EFHD2, HIP1R, TAPBP, EGLN2, NFS1, CTDP1, SNRNP200, MIER2, SLC38A7,
TRPC4AP, PLCG1, HLA-C, C6orf47, EXOC3, BCAP31, VARS1, RTL8C, DHX8, WRAP53, PTPN6, WDTC1, UBA1, ARHGEF40, MSN, NPVF

Decreased expression (242):
TSLIG2, MAT2B, SSR1, STMN2, SSR3, CSNK1G3, TOMM22, UBE2V2, SUCLA2, FASTKD1, TIMM17A, NT5C3A, PRELID3B, SKP1, TMA7, RNF139, MRPL13, ASNSD1, COPS5, RAP1GDS1, GOLT1B, HIKESHI, NDUFB1, DSCC1, GGH,
NRAS, MTMR6, NDUFB3, RPS7, TMOD3, MYCN, SUCLG1, AP3S1, RAB23, MRPL22, CYB5R4, MYNN, RBBP5, RCN2, SAR1B, GINS1, RPS14P3, MED28, CDKL3, TRA2A, STMN4, ELOC, MAB21L2, COMMD3, DNAJA2,
POLR3F, BCAS2, ARL1, CKAP2, MRPL35, RBX1, MRPS10, ATP5PB, COX7A2L, GMNN, UCHL3, TIPRL, FAM114A2, ATP5PO, TXNL1, TTC1, PDLIM3, CLK4, DCTN4, SRP9, UBE2B, HADHB, HMMR, NDP, ARF4,
SELENOT, NDUFB5, RPRD1A, CEPT1, TAGLN3, CRIPT, TAF7, PRIM2, RB1, UBE2NL, ARMC8, RPL26, GTF3A, MTRF1, SELENOF, BORCS8, ACP1, SNRPG, EBAG9, SLC39A9, CEP15, ALG5, RNF14, MACIR, MKKS,
RFXAP, AK5, IDH3A, MRPS16, EIF2S1, TMEM38B, TRIM5, SST, AIMP1, NFYB, RSL24D1, ERH, NTAQ1, ZFAND1, ARMC1, DCK, DLD, PTBP3, CNIH4, FKBP3, PAK6, RNASEH2A, GID8, ZNF277, BCAT1,
TTC33, GAP43, SREK1IP1, C11orf58, HAND1, RPL26L1, OXSM, EXOSC8, JAM2, RCHY1, CALD1, LRIF1, ZC3H15, COMMD8, C1orf174, MRPL39, TSPAN6, THOC7, MRPL58, PSMA4, RPS3A, GGPS1, CNIH1, NDUFB7, FAM131B,
MICU2, OGG1, SMIM8, AKAP11, SPCS1, AIF1, SNRPF, ITGB3BP, AP4S1, MFAP3, CHMP5, MAPKAPK5-AS1, TMCO1, CSNK1A1, BNIP1, MYL12A, POLR2F, C1D, MRPS28, PDHX, TAF9B, TAF9, CAPZA2, COX7B, SMAD5,
MRPL20, YIPF5, NDUFA6, NAA35, WASF1, GAPVD1, LRRN3, ZNF177, NUDT15, ACAA2, WASHC3, AK4, NDUFS1, OLR1, CDKN3, SCAI, NDST3, ACYP1, MRPS22, LIN7B, VPS26A, RBBP4, OBI1, PCLAF, SNRPB2,
TM2D3, PSMA6, MED21, IREB2, NDUFAF1, NSA2, THAP1, FLRT2, EIF3M, FANCL, MED18, ZCCHC10, HNRNPC, MTERF4, LAMTOR3, CDK1, COPS2, ATP5MJ, HPRT1, CD58, PSMA5, MYL12B, ZMYM5, ISCA1, CGRRF1,
TIMM10, BBS7, NUDT21, ACTL6A, RABEPK, SNAPC3, BZW2, FKBP14, PSMA3, ACTR10, UBE2E1, ADH5, NDUFA5, TMED10, MAP3K2, EIF2B3, CDKN2A

Gene set: BRD-K15099225
